Gene list: Zopiclone-414 mg/kg in Water-Rat-Liver-5d
Species: Rattus norvegicus
Database: Enrichr library DrugMatrix
Set type: genes differentially expressed in rat or human cells and tissues after a compound
Resource: https://ntp.niehs.nih.gov/drugmatrix/

Up-regulated or higher (309):
Abcb6 Abcc3 Acaa1b Acox2 Acsl4 Acss2 Auh Akr1a1 Akr1c14 Akr1d1 Akr7a3 Alas1 Aldh3a2 Aldh6a1 Aox1 Apoa2 Apoc1 Arf4 Arg1 As3mt Asgr2 Tat Atp5f1a Atp5mc1 Atp5po
Azgp1 Bcap31 Bkgd Bola3 Bpnt1 Brk1 Bud23 C10h5orf15 C1qbp C2 C4bpa C4bpb Calm3 Canx Cavin3 Cbr4 Ccs Cct2 Cd14 Cdh1 Cept1 Cfi Chpt1 Churc1 Cidea
Clpp Clta Cmbl Commd5 Comt Cops9 Copz2 Cox7b Cp Creg1 Cstb Cth Ctsl Cyb5a Cyb5b Cyp1a1 Cyp1a2 Cyp2c22 Cyp2c6 Cyp3a18 Cyp3a23-3a1 Cyp51 Cyp7a1 Decr1 Depp1
Dhrs1 Dnaja2 Dnajc3 Uox Dpyd Dstn Ebp Ebpl Ece1 Eci3 Ei24 Eif2s1 Eif2s2 Eif3h Emc3 Enc1 Ephx1 Erlin1 Esd Fabp1 Fabp2 Fam162a Fgb Fmc1 Fmo5
Fth1 G3bp2 Gch1 Gclc Gclm Gfm1 Gk Glrx3 Glyatl2 Gnpnat1 Gpx2 Grpel1 Gsr Gsta2 Gstm1 Gsta3 Gstp1 Gstt3 Hadh Hadhb Herpud1 Hibadh Hibch Higd2a Hmga2 Hmgb1
Hmgcr Hmgcs1 Hmox1 Hnrnpk Hsd17b10 Hsd17b12 Hspb8 Hspe1 Icam1 Idi1 Ifrd1 Ilk Insig2 Irak1 Isyna1 Itpa Klf15 Krcc1 Lactb2 Lamtor2 Lgals8 LOC120101643 LOC120102456 LOC302085 Lrpprc
Ltap1 Lurap1l Lyplal1 Mal2 Manba Maob Marchf6 Me1 Memo1 Mfsd2a Mgst1 Mif Mmp14 Mrpl15 Mrpl16 Mrpl17 Mrpl32 Mrps27 Mrps28 Mrps30 Msmo1 Mvd Ndfip1 Ndufs2 Ndufv2
Ninj1 Nit2 Nme1 Nme2 Npm1 Nqo1 Nsun2 Nudt4 Nudt7 Nupr1 Orm1 Os9 Parp16 Pbld1 Pcbp1 Pck1 Pdcd2 Pdcd6 Pdcd6ip Pebp1 Pgam1 Pgrmc1 Pitrm1 Pnpt1 Pon2
Ppcs Ppm1a Ppp4r3a Prdx1 Prelid1 Prps1 Psat1 Psma1 Psma2 Psma4 Psma5 Psmb3 Psmb4 Psmc4 Psmd2 Psme1 Psme2 Ptcd3 Pxmp2 Rab11a Rab5if Rack1 Ran Rbis Reep6
Retreg1 Rexo2 RGD1561181 RGD1564906 RGD1565157 Rheb Rmnd1 Rnf139 Rpl10 Rpl10a Rpl12 Rpl29 Rpl32 Rpl35a Rpl39 Rps15 Rps17 Rps20 Rps3a Rps5 Rps6 Rps7-ps20 Rps8 Rpsa Sc5d
Scp2 Sdf2l1 Sdhd Sec11c Selenbp1 Selenof Sephs2 Serpina10 Slc22a1 Slc22a18 Slc38a2 Slco1a1 Smpd1 Sqor Srsf11 Ssr3 Stbd1 Stmp1 Sts Sult2a1 Tars1 Tbce Tcp1 Tfam Tfb2m
Tfrc Tgoln2 Thtpa Timcc Timm10b Timm8a1 Tm9sf2 Tmed2 Tmem134 Tmem150a Tmem205 Tmem97 Tpsb2 Trap1 Tsku Ttn Txn1 Txndc12 Uba3 Ubl3 Ubqln1 Ugdh Ugp2 UGT1A6 Ugt2b15
Uqcrc2 Uso1 Usp14 Vdac3 Vmp1 Yars1 Zc3h15-ps3 Zfhx4

Down-regulated or lower (291):
Abcc6, Acaa2, Acly, Acp2, Acsl1, Acy1, Adipor2, Adora3, Adtrp, Ahcy, Aif1, Akap8l, Alas2, Alb, Amacr, Ang, Anpep, Apcs, Apoa1, Apoa5, Apoe, Arap1, Asic3, Aspg, Atp5f1c,
Atp5mc3, Baat, Babam2, Banf1, Bri3, C13h1orf115, C1qa, C1qb, C1qc, C9, Ca3, Capn15, Cbs, Ccl6, Cd302, Cd63, Cd74, Cdc42, Cdo1, Cela1, Cib1, Cideb, Clec4f, Clk4, Clp1,
Clpx, Cnppd1, Col18a1, Col4a1, Copb2, Cpb2, Csad, Csrp1, Ctdsp1, Ctla2a, Ctsf, Cul3, Cxcl1, Cxcl12, Cxcl9, Cxxc5, Cyp2a2, Cyp2c11, Cyp2e1, Cyp2f4, Dapk1, Dcxr, Ddx6, Dgat2, Dio1,
Dlc1, Dmgdh, Dnajc15, Dnpep, Dpys, Dram2, Eef1b2, Eef2, Eif4g2, Eln, Enpp1, Ephx2, Ethe1, F10, Fabp7, Fasn, Fbxo9, Fcgrt, Fcna, Fetub, Flna, Fmo1, Fos, Ftcd, Furin,
G0s2, Gadd45gip1, Gamt, Gbe1, Gc, Gckr, Gda, Ghdc, Gjb1, Glod5, Glul, Gnmt, Grhpr, H1f0, Haao, Hacl1, Hal, Hao2, Hp, Hprt1, Hrg, HSD3B, Hspa5, Hspa8, Htra1,
Ibsp, Ier2, Igfbp3, Inmt, Isca2, Itih3, Itih4, Jtb, Kcna2, Khk, Pnp, Kmt2b, Kynu, Lage3, Lamp2, Laptm4b, Lcat, Ldha, Lias, Lipc, Lman1, LOC100125365, LOC366772, Lrp1, Ltbp4,
Macrod1, Map2k5, Mbl1, Med1, Mgat4b, Mgmt, Mpc1, Mpnd, Mpp1, Mpst, Mrfap1, Mrpl28, Mrps23, Mrps24, Mrps5, Msl2, Msrb1, Mst1, Mtarc1, Mtarc2, Mtch2, Naxd, Ndufa5, Ndufb10, Ndufb11,
Ndufb8, Ndufs7, Nlgn2, Nme3, Npc2, Nrep, Oaf, Osgin1, Otc, Pah, Papss2, Pccb, Pdia3, Pdia5, Pecr, Pemt, Perp, Pex19, Pigr, Pklr, Plbd2, Plg, Plk2, Plpp3, Pnrc2,
Polr2i, Pon1, Popdc2, Ppa1, Ppp1r3c, Prdx4, Prkd3, Prodh1, Prodh2, Prph, Psma6, Psmd6, Psmg1, Pttg1ip, Puf60, Rai14, Rarres2, Rcbtb2, Reln, Retsat, Rnase4, Rnf10, Rpl6, Rpp14, Rps19,
RT1-Da, Sar1b, Sars1, Sdc2, Sdhb, Selenop, Serpina11, Serpina3c, Serpina3m, Serpina3n, Serpind1, Serping1, Sert1, Sf3b2, Slc22a7, Slc25a10, Slc25a25, Slc25a30, Slc34a2, Slc37a4, Slc66a2, Slco2b1, Smad5, Sod1, Son,
Sparc, Spon2, Spp2, Srd5a1, Ssna1, Stac3, Stap2, Stard10, Stat2, Sult1a1, SULT1C1, Sult1e1, Swi5, Tagln2, Tln1, Tmbim6, Tmem176a, Tmem256, Tmem53, Tprg1l, Tpt1, Tsc22d1, Tubb4b, Txnip, Tyrobp,
Ubl4a, Uqcc2, Urah, Urod, Use1, Uxt, Vps51, Vtn, Washc3, Wbp2, Wfdc2, Xpo7, Xylb, Yipf1, Zfand6, Zfp36l1
